Markers Of Posterior Group Of Nuclei In Dorthal Thalamus PMID22996553
Mus musculus, Enrichr library HDSigDB Mouse 2021

Study: PMID:22996553
Set type: gene signatures collected for Huntington's disease research
Resource: https://www.hdinhd.org/

Genes (12):
- Cartpt (CART prepropeptide)
- Col6a5 (collagen, type VI, alpha 5)
- Fap (fibroblast activation protein)
- Klk10 (kallikrein related-peptidase 10)
- Mcub (mitochondrial calcium uniporter dominant negative beta subunit)
- Nmu (neuromedin U)
- Npffr2 (neuropeptide FF receptor 2)
- Pnoc (prepronociceptin)
- Pth2r (parathyroid hormone 2 receptor)
- Rprm (reprimo, TP53 dependent G2 arrest mediator candidate)
- Sstr1 (somatostatin receptor 1)
- Syt10 (synaptotagmin X)
